Set: PPIF
Organism: Homo sapiens
Source: Harmonizome dataset CM4AI KOLF21J CRISPRi Gene Perturbation Atlas
Set type: gene perturbation
Association: gene-gene perturbation associations by differential expression of gene A following perturbation of gene B
Measurement: gene expression by RNA-seq
peptidylprolyl isomerase F. The protein encoded by this gene is a member of the peptidyl-prolyl cis-trans isomerase (PPIase) family. PPIases catalyze the cis-trans isomerization of proline imidic peptide bonds in oligopeptides and accelerate the folding of proteins. This protein is part of the mitochondrial permeability transition pore in the inner mitochondrial membrane. Activation of this pore is thought to be involved in the induction of apoptotic and necrotic cell death. [provided by RefSeq, Jul 2008] (NCBI Entrez Gene Database, 10105)

Increased expression (226):
CIB3, NLRP4, PRR18, CLEC2A, CLEC2B, LKAAEAR1, MEIG1, KCNT1, IGFL3, COL19A1, CCDC83, FGF8, SGCA, APOBEC1, MIP, OIT3, CDSN, SDR9C7, ROBO4, SOAT2, CLCNKB, FRK, ARGFX, ST18, LHB,
PADI4, SPDYE2B, VCX3A, SLC26A4, TACR2, SBSN, KCNK15, IL37, CDKN2B, GSTT2, TLR6, GYPB, GABRA4, ASB17, AXDND1, DNASE1L2, GFAP, KLHL33, KCNJ4, UCP3, RLBP1, CELA3B, TAS2R3, OR10A2, PNMA5,
TAS2R5, TRIM74, TRIM77, PTGFR, ZAP70, TRPC5OS, ANXA13, KRT72, SPINK4, NPIPA7, MAGEA2, CALCA, CRX, MOGAT3, GOLGA6L4, MROH2B, GMFG, DEFB124, BAAT, PCDHB4, DPRX, ARHGDIB, THBD, ELFN2, DNTT,
BCO1, TRIM50, HAO2, ALDH3B1, PIGZ, GBP4, SH2D4B, AKNAD1, GPX6, CAMK2A, TAS2R10, HRH1, PMIS2, VEGFD, LY6S-AS1, DRC7, LINC02798, CFAP97D2, H3C14, ROS1, MYADML2, ORM2, OR52P1, NOBOX, CTSF,
PRH2, CFAP276, NFILZ, TBXT, FAM135B, CDHR5, SPI1, GRAP2, MORC1, LRRD1, ANKRD62, MYL10, OR52E4, ARMCX5-GPRASP2, TBC1D26, APOH, NUTM2F, POTEI, ZNF705D, DEFB134, FGF18, AQP1, TRPM5, KRT83, DQX1,
TNR, KRT222, RD3, SV2C, PRSS3, MR1, NYAP2, SEMG1, TMEM132D, MYBPHL, PCDHGB2, KRT86, S1PR5, KIF19, ETV7, MEIOB, USP14, CNGA1, SEMA3B, RGS20, RRP15, SMCO2, CD248, TNMD, CLIC2,
IGFL4, FRS3, ALX1, FOXJ1, NT5E, ENTR1, PRRG1, PFKP, SPECC1, ELMOD3, PRELID1, RABL3, COL8A1, PWWP3B, CCDC107, ABHD4, DUSP22, EIF1B, CENPU, LMO3, TMEM192, DNAJA2, PNISR, CD47, KCTD2,
ZNF644, NOX1, SERTM1, DDX25, SH2D4A, ZCCHC24, CCDC169, DCLK3, RPL18A, ATP8B1, EFR3B, AADACL3, CHLSN, MAB21L3, CLDN5, ZWILCH, USP43, SLC4A2, CDC26, SUPT7L, SYNGR1, FZD5, TIMM44, TMEM255B, UBA52,
ZNF383, POLR1B, SNED1, SNX12, ANKRD27, DCAF6, ZFTRAF1, KNL1, PLCH1, MIIP, DNAH9, SLC19A1, ERO1B, SASH1, BAIAP2, TRABD, LENG9, MIMS2, MATCAP1, ZNF337, RRM2, UPF3A, VPS52, CRYM, ZNF737,
MFN1

Decreased expression (112):
- CXCR5 (C-X-C motif chemokine receptor 5)
- FOXP4 (forkhead box P4)
- TP63 (tumor protein p63)
- RANBP3L (RAN binding protein 3 like)
- NPNT (nephronectin)
- FADS6 (fatty acid desaturase 6)
- RAG1 (recombination activating 1)
- OTOA (otoancorin)
- ZKSCAN7 (zinc finger with KRAB and SCAN domains 7)
- ANKRD44 (ankyrin repeat domain 44)
- RASGRF1 (Ras protein specific guanine nucleotide releasing factor 1)
- ABRA (actin binding Rho activating protein)
- IL17B (interleukin 17B)
- AZIN2 (antizyme inhibitor 2)
- FZD1 (frizzled class receptor 1)
- DNAH8 (dynein axonemal heavy chain 8)
- ZBED6 (zinc finger BED-type containing 6)
- NKPD1 (NTPase KAP family P-loop domain containing 1)
- SLC10A6 (solute carrier family 10 member 6)
- STRIT1 (small transmembrane regulator of ion transport 1)
- IRF2-DT (IRF2 divergent transcript)
- NHLH1 (nescient helix-loop-helix 1)
- CCR9 (C-C motif chemokine receptor 9)
- NHLRC4 (NHL repeat containing 4)
- PCDHA3 (protocadherin alpha 3)
- LURAP1L (leucine rich adaptor protein 1 like)
- ZNF467 (zinc finger protein 467)
- LRRC63 (leucine rich repeat containing 63)
- SPHK1 (sphingosine kinase 1)
- GYS2 (glycogen synthase 2)
- FNDC1 (fibronectin type III domain containing 1)
- KCNK7 (potassium two pore domain channel subfamily K member 7)
- APOBEC2 (apolipoprotein B mRNA editing enzyme catalytic subunit 2)
- JSRP1 (junctional sarcoplasmic reticulum protein 1)
- CAMK2B (calcium/calmodulin dependent protein kinase II beta)
- FAM151A (family with sequence similarity 151 member A)
- CXCR2 (C-X-C motif chemokine receptor 2)
- KLK6 (kallikrein related peptidase 6)
- HLA-DMB (major histocompatibility complex, class II, DM beta)
- PFN4 (profilin family member 4)
- ADAM12 (ADAM metallopeptidase domain 12)
- CLEC4C (C-type lectin domain family 4 member C)
- KLF4 (KLF transcription factor 4)
- OGFOD2 (2-oxoglutarate and iron dependent oxygenase domain containing 2)
- ENKUR (enkurin, TRPC channel interacting protein)
- CENPH (centromere protein H)
- ZBTB47 (zinc finger and BTB domain containing 47)
- BGLAP (bone gamma-carboxyglutamate protein)
- PPIF (peptidylprolyl isomerase F)
- MYL11 (myosin light chain 11)
- HSD17B1 (hydroxysteroid 17-beta dehydrogenase 1)
- BMP8A (bone morphogenetic protein 8a)
- FTCDNL1 (formiminotransferase cyclodeaminase N-terminal like)
- ZNF471 (zinc finger protein 471)
- PER1 (period circadian regulator 1)
- SLC12A1 (solute carrier family 12 member 1)
- AFP (alpha fetoprotein)
- GALK2 (galactokinase 2)
- PDZD4 (PDZ domain containing 4)
- TNNC1 (troponin C1, slow skeletal and cardiac type)
- TIMP4 (TIMP metallopeptidase inhibitor 4)
- TOMM70 (translocase of outer mitochondrial membrane 70)
- SLC35E4 (solute carrier family 35 member E4)
- CACNA1D (calcium voltage-gated channel subunit alpha1 D)
- WDR35 (WD repeat domain 35)
- CCDC144A (coiled-coil domain containing 144A)
- WDR17 (WD repeat domain 17)
- ISOC2 (isochorismatase domain containing 2)
- TSPAN33 (tetraspanin 33)
- ADGRL2 (adhesion G protein-coupled receptor L2)
- NDST1 (N-deacetylase and N-sulfotransferase 1)
- MCL1 (MCL1 apoptosis regulator, BCL2 family member)
- AK8 (adenylate kinase 8)
- TRIM56 (tripartite motif containing 56)
- RC3H1 (ring finger and CCCH-type domains 1)
- POGK (pogo transposable element derived with KRAB domain)
- VPS13C (vacuolar protein sorting 13 homolog C)
- ARF3 (ARF GTPase 3)
- FN3K (fructosamine 3 kinase)
- JRK (Jrk helix-turn-helix protein)
- PCDHGA8 (protocadherin gamma subfamily A, 8)
- PCDHB16 (protocadherin beta 16)
- SLC23A1 (solute carrier family 23 member 1)
- NTF4 (neurotrophin 4)
- ATG101 (autophagy related 101)
- PKDCC (protein kinase domain containing, cytoplasmic)
- FNDC7 (fibronectin type III domain containing 7)
- SFTPD (surfactant protein D)
- TRAM1L1 (translocation associated membrane protein 1 like 1)
- DEPDC1B (DEP domain containing 1B)
- DNAH6 (dynein axonemal heavy chain 6)
- CCNT1 (cyclin T1)
- ORMDL2 (ORMDL sphingolipid biosynthesis regulator 2)
- SLC35D4 (solute carrier family 35 member D4)
- KIF7 (kinesin family member 7)
- DNAJB1 (DnaJ heat shock protein family (Hsp40) member B1)
- MYO18A (myosin XVIIIA)
- SLC6A15 (solute carrier family 6 member 15)
- MANBA (mannosidase beta)
- ALPL (alkaline phosphatase, biomineralization associated)
- HTRA1 (HtrA serine peptidase 1)
- VPS39 (VPS39 subunit of HOPS complex)
- MTHFSD (methenyltetrahydrofolate synthetase domain containing)
- TBPL1 (TATA-box binding protein like 1)
- GOT1 (glutamic-oxaloacetic transaminase 1)
- CEP350 (centrosomal protein 350)
- NAB1 (NGFI-A binding protein 1)
- ORC6 (origin recognition complex subunit 6)
- SLC2A8 (solute carrier family 2 member 8)
- GNL3 (G protein nucleolar 3)
- NDST3 (N-deacetylase and N-sulfotransferase 3)
- LIMD2 (LIM domain containing 2)
